Organism: Homo sapiens
Source: Enrichr library L1000 Kinase and GPCR Perturbations
Set type: genes differentially expressed after knockdown, knockout, mutation or overexpression of the named gene
Resource: https://clue.io/

Up-regulated or higher (300):
KCNAB1, APH1B, KLHL3, REEP2, RABEP2, KIR2DS3, GAL3ST4, SAA3P, THAP4, PAX1, PLAAT2, IKZF2, ZZEF1, CH25H, LRRC3, RNF122, ITSN2, ABCC5, GCNT4, CYB5R1, CDKN1A, ANKMY1, CORT, GRID2, SYP,
IGHG1, BTNL3, AKAP6, BTN3A3, RAB33A, NSG1, TRA2A, PSKH1, IGLJ3, ANP32CP, NRL, H2BC10, EPB41, LOC389906, IL5RA, RASL11B, CCDC28A, RREB1, PDCD11, PRDM11, OASL, FRMD1, TNRC6B, AGAP2, IFNA10,
KCNA3, LOC257152, BCO1, COPB1, OR1A1, SLC35G2, TGM5, NCF1C, SLC9A3, GHR, HIKESHI, MYOG, ATP6V0E1, BCL3, H2BC14, INO80D, GALE, LINC00574, ABO, HEBP1, SIX2, PURG, TLE3, CNOT4, LHX3,
RARB, TUB, ACACB, HES2, C14orf93, CALM2, HOXD1, GJB4, TBC1D31, MFSD11, ATXN7L3B, IGLV1-40, CHMP1A, RGR, SPA17, BANP, VPS9D1, INHBE, FARP2, CEP170, CDH15, SART3, HSF4, IGLV4-60, CNNM4,
TTLL5, KIAA0319L, NAGPA, FAM106A, INTS15, ARMC9, PLOD1, PHF2, LOXL3, PPIL6, TOGARAM1, CPNE6, NSD3, PREP, HPGDS, SHARPIN, TTC38, SIK3, KRCC1, ZGPAT, HTR4, PAX4, TPSG1, TTBK2, CRYBA2,
GH2, CXCR1, ZBTB44, GPR6, MEF2D, KRTAP1-3, DNM2, FOXD2, CASP8, GATA2, FOXN3-AS2, TMEM212, MECP2, ADAM22, DIAPH2-AS1, RBM38, LINC00260, DLG2, DNAH3, SEZ6L, ACOT11, DNAAF11, CPT2, TRIM10, MUC7,
GMFG, NTN1, SLC6A5, KIR3DL1, APOL5, SARDH, MACF1, SLC28A1, BCOR, PBXIP1, SQLE, DNAJA4, GRIN1, GABRQ, LCN2, IGKV4-1, KIF13B, HCG9, TCEA2, SMR3A, ADAP2, ACR, SERPINA3, EVC, PPP1R37,
RAP1GAP, LENEP, PTGDR2, KIF5A, GPD1, GREB1L, TDRKH, MTCL2, KLHL18, ARG2, NOCT, GRIP2, KLF10, ATP6V1F, LHB, SFSWAP, CACNB2, HECW1, AVP, CDKL5, CSHL1, MAP3K10, IL9R, PCDHA3, SNAI1,
GZMM, CSNK1E, ARAP1, THAP3, MPRIP, MAP2K5, PTGS2, NCR2, CBLB, NR2E3, TMEM53, LRRC1, KIF21B, TAOK1, IL16, MAL, CNOT6, CACNG5, MAPK4, ACHE, OR2H2, USP22, SCN7A, CIDEB, CBX2,
MCUB, PTGDR, PRAMEF12, RGL1, OR7C1, MRPS15, KISS1, DDIT4, IFNA21, PACS2, DYNC2I1, DNAH6, MYL12B, GBX1, POU3F4, CEP250, ZBED4, SIRT3, B9D1, ZNF212, P2RX6, HHIPL2, PKDREJ, LOC100505870, OR1E1,
CYB5A, CARD14, CSF2, KHNYN, SP2, CEACAM21, PI4KB, HES1, TNK1, LOC441204, ZC3H7B, PIGB, ZNF816, TBR1, DMD, ST3GAL5, CACNA1I, PRR11, DNAAF1, PLD1, KIR2DL5A, FBXW12, TSKU, OPTN, NFE2,
ZNF287, MYH14, CDKL1, SAMD14, DNAH9, SMARCD3, PIAS1, WHR1, LOC730227, RSAD2, EFNA2, P2RY10, IFIT2, DHDDS, KDM3A, SPRING1, FLJ11710, PLCB3, BEND5, EDA, GTPBP1, IGKC, AAK1, SLC25A12, BRD1

Down-regulated or lower (300):
EMILIN1, LOC79999, TRO, KRT8P12, PUF60, STIMATE, NR1H3, MRTO4, NCAPG2, VPS13B, ABI2, CYP2B6, GLYAT, KAT6A, TTPA, IFI35, RRP9, CDK2, CREBZF, PPIP5K2, GOLGA7, TUFT1, GSTCD, RPS18, RPA1,
PARP1, FABP2, GRM8, DAAM1, SLC24A1, ILK, CHML, CHAF1A, PIGQ, WDR3, CEMIP2, DCAF10, DNAJC22, ZNF200, SUV39H1, RBP1, SGPL1, RPS13, FNTB, FXN, WWOX, MYBL2, S100A5, ANXA3, GIPR,
ATAD3A, HTR1A, PELP1, MRPL11, PCMT1, SLC25A22, TASOR, MTHFD1, LIG3, MCM3, GPRASP3, LRRC61, METTL16, LOC388796, USP49, BICD2, BRCA1, SAP130, PRCP, EFR3A, RAB28, CATSPERB, ACADSB, HOXB9, TSSC4,
ZNF174, CENPM, CENPB, RPS23, FUBP1, TP53, MST1R, CTDP1, RPS15, ERCC6L, ADAM17, ZC3H7A, TBC1D22B, RBBP4, PIK3R4, ALG13, CHRNA10, POLR1F, DPPA4, TUBA8, FCHO1, MINAR1, PHOX2B, METTL3, KRT35,
ATP2B3, FHL3, NAXD, CUL3, PAPSS1, TMEM268, GPR15, CHAF1B, HABP4, NF2, PDCD6, MCM7, PRO2012, ADCY3, ZNF318, NT5DC2, STAT1, FOXM1, RANBP1, RAG2, ING4, UBE2H, SPRR2C, MINDY2, CNPPD1,
RPA2, TNFRSF21, CYP3A4, UST, GLE1, EP400, BAP1, OR12D2, RPS24, CDC20, PDHB, SPRED2, NECTIN1, OAZ3, RNF121, AAMDC, TRIM58, DPY19L4, RNFT1, SERPINB6, TMCO1, TIMM13, MAPKAPK5, TPTE, LINC00328,
MBNL3, NPDC1, FBXO4, CDC25C, PRKAG1, NABP2, HIC1, XPO4, DDX51, RFXAP, ALDH7A1, KIR3DX1, CACNB4, C10orf88, PCLAF, KPNA5, CSTF1, WDR76, CEP55, RPRD1A, SLC18A1, DCAF17, GABRG3, KANK1, ZNF668,
TLR6, SKP1, BACE1, PPT1, EXOC6B, NEAT1, ANKS1B, TMEM50A, DPYS, GLOD4, BECN1, FGF13, CDH8, GABRA3, NISCH, TLE6, CLN5, RGS7, UPF3A, TIMELESS, PCOLCE, GTSE1, EIF5, HEXA-AS1, GRK2,
TBC1D29P, CDK1, SLC25A20, OSGIN2, MRPS16, DAZAP1, HTR1D, ODF2, KIF20B, APOA1, CIAO1, CCDC15, RXYLT1, RNF126, GART, GINS3, GEMIN6, PTGES3, NOL6, MRPS14, PKLR, GABARAPL2, ZNF302, ASF1B, GLCE,
DDX49, MIA2, NUP43, NPAT, REXO4, LIMD1, SRBD1, NOP14-AS1, COG2, TDP1, SSX5, ENOPH1, DAD1, RUVBL1, AHCYL1, SPATA31C2, MBNL1, ZNF239, CPNE3, MAPK11, AP4S1, E2F1, TPCN1, TNKS, LDAH,
HNRNPA2B1, MTHFD2L, FHL2, CHRD, RELB, PIK3R2, GNA13, MS4A5, TIMM9, NASP, PTPA, POLD1, EXOSC9, NR2F6, TMEM259, TRDMT1, SSTR1, CHMP4A, FKRP, PAGR1, POU3F2, RPL41, UBR7, WNT5A, POLA1,
PELI2, CCDC86, ACOT7, KDM4D, NCAPH2, POLR2A, MTTP, PIGN, TDO2, C2CD5, HIRIP3, LMNB2, LARP4, DEK, UEVLD, DCUN1D2, NFATC4, CES1P1, STAT2, OS9, THTPA, DESI2, CSTF2, MED8, SNU13

Set: C9ORF96 knockdown 96h PC3
